Organism: Homo sapiens
Source: Enrichr library RNAseq Automatic GEO Signatures Human
Set type: genes differentially expressed between conditions of a GEO RNA-seq study

Up-regulated or higher (250):
ACLY, ACTC1, ACTG1, ADGRG6, AHSA1, AIMP2, AJUBA, ALDH1A2, ALDH1B1, AMOT, AMOTL2, ANKRD1, ANKRD30B, AP1M2, ARHGAP29, ASNS, ATP13A3, ATP5MC1, AVPI1, BCAT1, BECN1, BIRC5, BMP4, C1QBP, CA5A,
CA5AP1, CABYR, CACYBP, CADPS2, CCDC85C, CCN1, CCN2, CCN3, CCT3, CCT5, CCT7, CD276, CDC20, CDC42EP2, CDKN2AIP, CDV3, CHAC1, CHORDC1, CLCN4, CLDN1, COMMD7, COTL1, CPA4, CRISPLD1, CRLF1,
CTC-260F20.3, CYP4F11, CYP51A1, CYTH3, DDX21, DDX47, DKK1, DNER, DNMT3B, DOK7, DUSP1, DUSP2, DYNC1H1, EBNA1BP2, EEF1B2, EIF2A, EIF3B, EIF3D, EIF4A1, EIF5A2, EMP1, EPDR1, EPGN, EREG, F2RL2,
FABP5, FADS3, FAM171B, FHL2, FJX1, FKBP4, FLNC, FMNL2, FOSL1, FOXQ1, GADD45B, GARS1, GEMIN5, GJA1, GPNMB, GPRC5A, GSR, HACD1, HKDC1, HMGB1P5, HSP90AA1, HSP90AB1, HSPA8, HSPB8, HSPD1,
HSPE1, IGFBP3, IMP4, IMPDH2, IPO4, IPO5, JPT1, KANK1, KEAP1, KIF23, KNSTRN, KRT80, LIMA1, LPL, LRRC15, LSG1, LY6K, LYPD6B, MAN1A1, MANF, MARS1, MCC, MEST, MET, MIX23,
MRPL47, MXRA7, MYO1C, NAT10, NCLN, NDRG1, NDUFAF8, NEGR1, NF2, NME1, NOLC1, NPM3, NUAK1, NXN, ODC1, OSGIN1, P2RX5, P3H2, PAK1IP1, PALS1, PAPSS2, PARVB, PCYT1A, PES1, PFAS,
PGAM5, PHB1, PIM3, PIP5K1A, PKP4, PLAC8, PLCB4, PLK1, PLK2, PNMA2, POFUT1, POLR3G, PREX1, PRMT1, PSAT1, PSMA7, PTGES, RANGAP1, RERG, RFLNB, RIMS1, RND3, RP3-461F17.3, RP4-539M6.19, RPL22L1,
RPL26L1, RPL38, RPL4, RPS2, RPS6KA2, RRP12, RSPO3, S100A2, SACK1D, SFXN1, SH2D5, SHISAL1, SHMT2, SLC17A9, SLC1A3, SLC26A2, SLC39A14, SLC3A2, SLC43A3, SLC7A11, SLC7A5, SLCO4A1, SMAD6, SNAPC1, SPHK1,
SPTBN2, SQSTM1, SRF, SRGN, SRPRA, SRPRB, SRXN1, STAC, STC2, STIP1, STXBP6, SUSD5, TALDO1, TEAD4, TENM3, TENT5B, TFRC, TGFB1I1, TGFB2, TGM1, THAP4, THBS1, TMEM156, TMEM158, TNNC1,
TNS3, TOMM22, TPD52L2, TPRA1, TRAP1, TRIM16, TRIM16L, TSR1, TTLL12, TUBA1C, TUBB6, TUFM, TUFT1, TXNRD1, TXNRD2, UBE2S, UTP20, VAT1, VPS25, WDR3, WWC1, WWC2, XPO6, XPOT, YARS2

Down-regulated or lower (250):
SREBF1, COL4A6, COL3A1, PGM2L1, LTBP2, TBXT, TENT5A, MAGED2, ZNF93, MATN2, BAG1, TMEM47, MDGA1, FGF12, C5AR2, PTK2B, OTUD1, HLA-C, OLFM1, SOX9, MUC16, VIPR2, KCNT2, AQP1, GRAMD1B,
LIPG, SLC12A7, NR4A2, SV2B, PTPRU, ASS1, AZIN2, PBXIP1, CORO6, SLC44A1, POLD4, SEZ6L2, NRP2, SPACA6, LGR6, RGMA, ECEL1, TP53INP1, FGD6, CGA, RNF19A, HLA-A, SCN1B, GDF15, ATP13A2,
CTNNA2, TGM2, MTRNR2L10, SERPING1, RCN3, ITGB4, IGFL2, AQP3, FBLN2, ITGA2, ELF3, NPTX1, LTBP1, CREBRF, MLC1, STXBP5L, LGR5, CRAT, SSC5D, C1R, MAML3, GBP4, FNDC3A, NT5E, CTSF,
TNS2, CD74, SLC25A29, COBL, WSB1, TIMP1, PLAAT4, MX2, MEIS1, JAK2, BMPER, SCN1A, INA, CPM, CFH, IGFN1, PLEKHH1, BNIP3L, PI16, QPRT, NRCAM, SI, ETV1, GSN, CGNL1,
KLHL15, ARRDC3, PTP4A1, GBP2, RIPOR2, PIK3R3, ROR2, SLC6A9, ARHGAP18, CDKN1A, CIMAP1B, PLD3, RNF19B, CA9, PRUNE2, MDK, ETV5, SMOC1, TCP11L2, NR4A1, IGFBP6, DNAJC12, CTSS, IGSF1, HLA-F,
TRIM22, PLAUR, TFPI2, TNFSF10, C1S, COL4A5, S100P, PLCXD3, AP000769.1, SPINK13, GLIPR2, BMP1, SLC6A14, SULF2, PMAIP1, STS, EVI5L, IL11, CYP24A1, RGCC, SAT1, VWA7, IGFBP5, ROS1, PLA2R1,
DKK3, CD68, KLHL24, OTOF, RASA4, CFB, MAST4, USH1C, IKZF2, PDE4D, UBA7, ABCA1, PCSK1, LY6E, HERC5, ADAMTS10, WARS1, KCNH5, PDE7B, SCIN, SH3BGRL, OLFML2A, ADAMTS6, CCL5, PTCHD4,
DNMBP, PAPPA, ETV4, KLF9, TCEA3, RSRP1, STEAP4, ACTA2, AHSA2P, MFAP2, CLU, SERPINB9, TRPA1, ANK1, TUBA1A, ADGRA2, GRIP2, FOXO4, RDH10, NFKBIZ, GREM2, CCN5, NECTIN4, FN1, TENM2,
SLC2A13, CALCOCO1, BMF, TCN2, ZNF91, SESN3, CREM, IMPA2, BHLHE40, TSHZ1, SNED1, TSC22D1, DAB1, PLXNA2, IDO1, ISG20, KLHL4, BCL2L11, HDAC5, HTRA3, ABCA7, GABRE, ADRA2A, MAP7, CYFIP2,
FZD4, GOLGA8B, ADGRD1, CPS1, IFIT2, PDE3A, RABAC1, TSHZ2, IER3, OASL, ACTG2, HLA-B, AKR1C1, FOS, DMPK, CCDC80, KLF4, GBP5, SEMA3B, PDK4, ZBED10P, RSAD2, CTC-295J13.3, LAMB2, TCEA2

Gene list: Differential Expresssion Ascc3 Knock-Down GSE47399 1
Study: GSE47399
